Gene list: GLI3T_Lipofectamine transfection_GDS4346_616_human_Panc-1 cells
Species: Homo sapiens
Database: Harmonizome dataset GEO Signatures of Differentially Expressed Genes for Gene Perturbations
Study: GDS4346
Link: http://www.ncbi.nlm.nih.gov/geo/query/acc.cgi?acc=GDS4346
Set type: gene perturbation
Association: gene-gene associations by differential expression of gene A following perturbation of gene B
Measurement: gene expression by microarray

Increased expression (217):
ACBD5, ACTL7B, ADAMTS15, AFAP1L2, AGGF1, AK3, ANGPTL4, APEH, ARHGAP31, ARL4C, ARRB1, ASAP2, ATP1A1, BCL3, BCOR, CABLES1, CATSPERB, CATSPERD, CCDC60, CCDC61, CDC25B, CDC42EP4, CDHR4, CDK1, CDK18,
CES3, CFB, CHCHD5, CHD1, CHRAC1, CLDN14, CMA1, CMBL, CNN3, COL11A1, COL17A1, CPS1, CTDSP2, CTSS, CX3CL1, CXXC5, CYP11B1, DCAF7, DCBLD1, DCD, DDIT4, DENND1B, DENND4C, DLK1, DNAAF6,
DNAJC2, DOCK10, DRAM1, EBI3, EDIL3, EDNRB, EEF1A2, EEPD1, EGFL6, ETS2, FABP3, FAM117B, FAM186B, FBXO5, FCHO2, FLJ40194, FLYWCH2, FOXA2, FOXL2, FRA10AC1, FSTL3, GATA2, GBP4, GBP5, GFPT2,
GRIN2A, GYPE, H1-5, H4C7, HAPLN1, HDAC8, HOXA2, HOXB13, HYLS1, ID1, IGF2R, IGHM, IGHV3-48, IL20RA, IL4R, INPP5D, IRF1, IRF2BPL, ISG15, ITGB8, KCNJ8, KIF1C, KIR3DL3, KLHL1, KLHL34,
KNDC1, KRT19, KRT80, KRTAP19-4, KRTAP5-10, LAIR2, LAMC2, LCK, LGALS4, LGI2, LOC100130872, LOC388022, LONRF3, LY75, MARCO, MBOAT1, ME1, MIR197, MPST, MRGPRE, MYL6, MYRF-AS1, NAPEPLD, NDST2, NDUFAF5,
NKX6-3, NMRAL2P, NPAS4, OBP2B, OR10C1, OR1L8, OR2M5, OTUB2, OTUD5, PARD3B, PCDHA7, PCYT1B, PHACTR3, PHF12, PHKA2, PIGK, PIK3R1, PIM2, PLCZ1, PLEKHA2, PNRC2, POLR2A, PPM1J, PPP1R1A, PRICKLE3,
PRKAB1, PRM3, PROSER3, PRR35, PSCA, PSENEN, PTCH1, PTGES3, PTPRJ, RAB27B, RAI1, RASD2, RASSF5, RFX7, RHPN2, RPL3L, RPP38, SCG3, SCN7A, SELENOP, SEMA4C, SERPINB9, SHANK3, SIRT1, SKP2,
SLC12A4, SLC12A7, SLC16A13, SLC25A48, SLC4A11, SLC7A8, SMC3, SNORD116-2, SOS2, SPHKAP, SRF, ST6GALNAC2, STIMATE, SUSD4, TALDO1, TAX1BP3, TBC1D8, TBP, TGFBR3, THAP7, THEMIS2, TLE3, TMEM116, TMIGD1, TMPRSS2,
TNFAIP2, TNFRSF1B, TNFSF10, TNS3, TP53BP2, TPX2, TRIM8, VEGFA, WASIR2, WIPF3, WNT16, XAGE3, ZAR1, ZC3H10, ZMIZ1, ZNF114, ZNF639

Decreased expression (257):
MMP1, SNORD28, SNORD74, DRD3, KLF10, ZBED8L, MCF2, RBM39, SENP8, SNORD45C, SNORD42B, TBX21, UQCRB, KRT36, CLK1, SLC7A11, CD69, ZNF165, HSPA12B, TPGS1, C2CD2L, TFDP1, RGS4, SNORD79, SGK1,
TRMT10C, CFAP263, LOC283693, SPATA19, GAS7, FLRT3, MUC7, SNORD117, UNC45B, HDAC9, ZNF77, ATF3, H3C6, MOB1B, ZNF222, SESN2, BTN2A2, GADD45A, GPR135, ZNF229, KRTAP5-3, NSF, SNORA4, ZSCAN18, SNORA69,
ARL14, STC1, ZNF416, IKZF5, ETV1, THAP2, KRTAP5-7, KREMEN2, MYCT1, KDM4D, MAPK15, ZNF420, ZC3H7A, SNORD54, B3GALT2, ALX3, ZNF599, ZNF214, SNORD1B, SNORD77, ZNF280A, OCR1, NKX2-4, BDP1, PDK4,
SNORD63, CD44, ZNF844, EGR1, HSPB8, CDHR1, ZRSR2P1, DRP2, PDRG1, ZNF57, UNC5CL, MPHOSPH6, MAFA, GEM, PRR15L, OTOS, TSPYL4, RNU4ATAC, DEFB116, SNORD14E, CREBRF, TARBP2, MIR100, MIR182, ZNF529,
FOS, PUS3, SNORA75, RAI2, SH2D3C, CA7, TSNARE1, RNASE7, ANKRD1, ADD1, RPSAP52, SNORD60, TYW2, NAGPA, SYT5, CTH, SNORD50B, SLC24A2, AMIGO3, B4GALNT4, SRFBP1, MYO7B, PRSS8, TLE2, GDF15,
VPS37A, SNORD96A, CASP12, SNORD58A, GZF1, BCL7B, BMP5, IL33R, DDIT3, GNAZ, CEBPA-DT, SNORD4B, CALCRL, OR1L3, PPP1R15A, SNORD30, SPSB3, LRRC25, PRF1, ZNF253, SNORD44, CCR4, CCN1, CPA1, PAPOLA,
ARHGDIA, ZNF285, IP6K2, GJA8, AZGP1, CREB5, MUM1, CDH18, ZNF175, BCAS2, SNRPD2P2, ZNF426, RSAD2, ULBP1, MUCL1, AMPH, RABGGTB, NSMCE1, AREG, SNORA14B, SNORD36B, KBTBD13, SETD6, CPEB4, ZNF614,
SNORD4A, ARMCX1, CHMP1B, FLG2, PRP4K, TAF1A, SLC15A5, EIF1B, H2BC5, FAM53C, HECW1, WDR90, CLEC2B, IL2, ATP2B3, SNORD59A, TOM1L1, SNORD34, GAREM2, SNORD49A, FAM234A, SMOC1, NUDT4, EID2B, SLC22A3,
PRAME, HBEGF, DNAJB4, SNORA1, RNU5F-1, H4C8, SNORD38B, RSPH6A, ADCY5, ZNF334, PNN, MYL12A, RGS2, ZNF317, TM2D2, RNU5D-1, TMEM191A, CRAT, KBTBD8, NEU4, KTI12, ABL2, CTSG, SNORD1C, ALDH1A2,
CCR9, LOX, SNORD52, ZNF304, H2BC21, GJB7, ZNF865, DAND5, CEP57, RBM11, FGFR2, IFNB1, BCL6, RPA1, TXNIP, ING3, DUSP10, SLC17A9, SLC17A3, ILF3-DT, ZNF585A, ZNF597, VTRNA1-3, ZBED3, GOSR2,
EPM2AIP1, THADA, ZNF555, HOXA9, SNORD12C, F2RL2, NUCKS1
